# Htert-Hma Myometrial Forskolin Interleukin-1Β GSE134896 1

Organism: Homo sapiens
Source: Enrichr library RNAseq Automatic GEO Signatures Human
Set type: genes differentially expressed between conditions of a GEO RNA-seq study

Up-regulated or higher (250):
ABCA6, ABCC4, ABHD12, ABLIM3, ACSL3, ADD3, AGPAT1, AIM2, AK4, AKR1C2, AKR1C3, ALCAM, ALDH1A1, ALDH3A2, AMD1, AMOTL1, ANGPTL4, ANKRD1, AOX1, ARC, AREG, ARMC8, ARRDC1, ATP11B, ATP1A1,
BCL2L1, BCL6, BDNF, BMP1, C1QTNF1, CA12, CACNA1C, CAMK2N1, CAP1, CAV1, CAVIN2, CCDC107, CCDC80, CCN2, CD109, CD59, CDK15, CERCAM, CERS6, CLCF1, CMAHP, CMKLR2, CNN2, CNTN3, COBLL1,
COL17A1, COL3A1, COL4A1, COL4A2, COL5A2, COL8A1, CPM, CPNE7, CPPED1, CTDSPL, CTSC, DAPK1, DCN, DDAH2, DGCR2, DHRS9, DIXDC1, DNAJB4, DPYSL2, DUSP5, EBF2, EFEMP1, EMP2, ENAH, ENDOD1,
EPB41L4B, F3, FADS1, FADS2, FGD4, FKBP5, FLRT3, FOXO4, FRAS1, FSTL3, FYN, GALNT1, GCLC, GDA, GIPR, GLRX, GRAMD2B, GTF3C6, HDAC7, HELZ2, HIP1R, HS3ST3B1, HSPB8, ICAM1, IFNGR1,
IFT25, IGFBP4, IMPDH1, IRS2, ITGA5, ITGAV, ITGB5, ITGBL1, ITPKC, IVNS1ABP, KCTD12, KCTD16, KCTD9, KIF13B, KLF4, KLF9, KLHL5, LAMB1, LCE3D, LDHA, LPIN3, LRRC8D, LTBP1, LUM, MAMDC2,
MAN1A1, MAP2, MAP3K6, MAP3K8, MARCHF10, MKNK2, MME, MORF4L2, MT1E, MT2A, MXRA7, MYO1B, MYPN, NID2, NLGN4X, NNMT, NOL6, NPC1, NQO1, NRCAM, NREP, NT5DC3, NTN4, NUAK1, OXTR,
PCDH7, PDLIM1, PFKP, PIK3R3, PLAT, PLEKHA7, PLXDC2, PLXNA2, PLXND1, PMP22, PON2, PPA1, PPME1, PRICKLE2, PROS1, PRR5L, PRSS23, PRUNE2, PTGER4, PTGES, PTPN1, PTPRJ, PTPRM, PTX3, PXYLP1,
PYGB, QPRT, RASSF2, RCN3, RIC1, RIMS2, RMND5A, RNF150, ROR1, RRBP1, S100A10, S1PR1, SCD, SCD5, SEC14L1, SEC14L2, SEMA5A, SERAC1, SERPINA1, SERPINE1, SERPINH1, SGK1, SLC16A12, SLC19A2, SLC44A1,
SLC46A3, SLC5A6, SLC7A2, SLC7A8, SMIM3, SNTB1, SORBS2, SPTLC3, SQOR, SRPX2, SSB, ST3GAL1, STK24, STON1, SULF1, TANC1, TCEAL4, TEX2, TGIF1, THBS1, THRB, TIPARP, TIPE3, TMEM109, TMEM164,
TMEM178B, TMEM265, TMEM43, TMOD3, TMX4, TNS3, TP53I3, TPRA1, TRIM16, TRIM22, TRIP10, TRNP1, TSC22D3, TSPAN3, UBE2L6, UGP2, UNC13B, VCL, WNT5A, ZCCHC17, ZDHHC9, ZFP36, ZNF114, ZNF189, ZNF699

Down-regulated or lower (250):
ABCA1, ABCC9, ABL2, AC008522.1, AC013461.1, ACP7, ADAM19, ADAMTS1, ADAMTS6, ADAMTSL1, ADTRP, AJAP1, AKAP12, ALPK2, AMIGO2, AMPD3, ANTXR2, APCDD1L, ASB1, ASPH, ATP8A1, BACH1, BCL2A1, BMAL2, BMP2,
C11orf68, CCL3, CD24, CD274, CD44, CDK17, CEP170, CEP170P1, CFLAR, CH17-472G23.4, CLDN12, CLDN14, CLEC2B, CLIP4, CLMP, CNIH3, CNN1, CNST, CORO2B, CSF2, CSF3, CTSS, CXCL2, CXCL3, CXCL8,
CYLD, DCBLD2, DDR2, DIRC3, DOCK10, DOCK4, DPF3, DPYD, DRP2, DSEL, DUSP4, DUXAP9, E2F7, EHF, EMP1, ENC1, ENO2, EPHB2, ERN1, ESM1, ETS2, EXT1, FAM180A, FGF2, FOXD1,
FOXP1, FRMD4A, FRMD6, FRMPD4, FYB1, GDNF, GEM, GFPT2, GPAT3, GREM1, GTF2F2, HAS2, HBEGF, HDAC9, HMGA1, HMGA2, HPCAL1, IER3, IGFBP5, IL11, IL1A, IL1B, IL6, IL7R, INHBA,
INSIG1, IRAK2, IRS1, ITGA2, JAG1, JMJD1C, KBTBD8, KCNJ15, KCNMA1, KITLG, KRT17, KRTAP7-1, KYNU, LAMA4, LAMB3, LAMC2, LIF, LPAR1, LPXN, LRIG1, LRRC17, LRRC2, LRRC38, LYPD1, MAFG,
MAP3K7CL, MCC, MMP1, MMP14, MMP16, MPP4, MSANTD3, MYEOV, MYO10, MYOCD, NABP1, NAV3, NCEH1, NCKAP5, NEDD4L, NEFL, NEK7, NFKBIZ, NMNAT2, NRG1, NRIP1, NRIP3, NRP1, NT5E, NTM,
NTNG1, OAF, ODAD2, ODC1, PARM1, PBX3, PCDH9, PDE4DIP, PHLDA1, PHLDB2, PICALM, PID1, PKIA, PLAU, PLAUR, PLOD2, PLS3, PODXL, POLR3A, POU2F2, PPIF, PPP1R15A, PRSS3, PSMD2, PTGS2,
PTPRK, PTPRN2, RAB3B, RALA, RASA3, RASSF8, RCSD1, RGMB, RGS4, RIPK2, RND3, RPSAP52, SACS, SAMD3, SCG5, SDCCAG8, SELENOT, SEMA3A, SEMA7A, SERPINA9, SERPINB2, SERPINB7, SH2B3, SH3BP4, SH3BP5L,
SLC20A1, SLC4A4, SLC4A7, SLC9A7, SMURF2, SNCAIP, SNX9, SOCS3, SOX17, SOX4, SP140, SPOCD1, SPRY2, SQSTM1, SSR3, STARD13, STC1, STC2, SWAP70, SYNE1, SYNJ2, TBC1D2, TBX3, TFPI, TGFA,
TGM2, TIMP3, TJP2, TLN2, TM4SF1, TMCC3, TMEM158, TMEM200A, TNC, TNIP3, TPST1, TRAF1, TRHDE, TRIB1, TRPC4, TSC22D1, TSPAN14, UGCG, VEGFC, VEPH1, VIM, XDH, ZBTB38, ZNF185, ZNF792

Study: GSE134896
